# PS-1145

Organism: Homo sapiens
Source: PTMsigDB
Category: sites that change under a drug in P100 assays

Proteins with sites that go up (65):
- ACAP2 (ArfGAP with coiled-coil, ankyrin repeat and PH domains 2): S521 up
- AFAP1L1 (actin filament associated protein 1 like 1): S745 up
- AJUBA (ajuba LIM protein): S263 up
- ANLN (anillin, actin binding protein): S323 up
- ANXA2 (annexin A2): S127 up
- ATF2 (activating transcription factor 2): S90 up
- CAP1 (cyclase associated actin cytoskeleton regulatory protein 1): S308 up
- CBS (cystathionine beta-synthase): S199 up
- CDC42EP4 (CDC42 effector protein 4): S140 up
- CNOT12 (CCR4-NOT transcription complex subunit 12): S1545 up
- CTNNB1 (catenin beta 1): S552 up
- DDX46 (DEAD-box helicase 46): S804 up
- DPYSL2 (dihydropyrimidinase like 2): T521 up
- DSG2 (desmoglein 2): S680 up
- EIF4ENIF1 (eukaryotic translation initiation factor 4E nuclear import factor 1): S587 up
- EXPH5 (exophilin 5): S1821 up
- HERC2 (HECT and RLD domain containing E3 ubiquitin protein ligase 2): S2454 up
- HSF1 (heat shock transcription factor 1): S363 up
- HUWE1 (HECT, UBA and WWE domain containing E3 ubiquitin protein ligase 1): S1084 up
- IBTK (inhibitor of Bruton tyrosine kinase): S1045 up
- KDM6B (lysine demethylase 6B): T637 up
- KHDRBS1 (KH RNA binding domain containing, signal transduction associated 1): S20 up
- KIAA1217 (KIAA1217): S357 up
- KSR1 (kinase suppressor of ras 1): S331 up
- LATS1 (large tumor suppressor kinase 1): S613 up
- LMNA (lamin A/C): S277 up; S392 up
- MATR3 (matrin 3): S188 up
- MCM2 (minichromosome maintenance complex component 2): S13 up
- MISP (mitotic spindle positioning): S394 up
- MPRIP (myosin phosphatase Rho interacting protein): T542 up
- NCBP1 (nuclear cap binding protein subunit 1): S22 up
- NCOA2 (nuclear receptor coactivator 2): S771 up
- NEK4 (NIMA related kinase 4): S340 up
- NOLC1 (nucleolar and coiled-body phosphoprotein 1): S538 up
- NUP107 (nucleoporin 107): S86 up
- NUP93 (nucleoporin 93): T766 up
- PDE8A (phosphodiesterase 8A): S457 up
- PFKFB2 (6-phosphofructo-2-kinase/fructose-2,6-biphosphatase 2): S483 up
- PGM2 (phosphoglucomutase 2): S165 up
- PPHLN1 (periphilin 1): S92 up
- PPIG (peptidylprolyl isomerase G): S356 up
- PPP1R12A (protein phosphatase 1 regulatory subunit 12A): S507 up
- PSMA5 (proteasome 20S subunit alpha 5): S56 up
- PTGES3 (prostaglandin E synthase 3): S113 up
- PTTG1 (PTTG1 regulator of sister chromatid separation, securin): S165 up
- RAB11FIP5 (RAB11 family interacting protein 5): S296 up
- RSL1D1 (ribosomal L1 domain containing 1): S361 up
- SEC22B (SEC22 homolog B, vesicle trafficking protein): S137 up
- SENP1 (SUMO specific peptidase 1): S157 up
- SETX (senataxin): S1663 up
- SMARCA5 (SNF2 related chromatin remodeling ATPase 5): S116 up
- SRGAP2 (SLIT-ROBO Rho GTPase activating protein 2): S916 up
- STK10 (serine/threonine kinase 10): S191 up
- TBC1D1 (TBC1 domain family member 1): S627 up
- THRAP3 (thyroid hormone receptor associated protein 3): S248 up
- TNS1 (tensin 1): S1297 up
- TOP2B (DNA topoisomerase II beta): S1581 up
- TP53BP1 (tumor protein p53 binding protein 1): S500 up
- TRIO (trio Rho guanine nucleotide exchange factor): S1785 up
- YTHDC2 (YTH N6-methyladenosine RNA binding protein C2): S1221 up
- ZC3H13 (zinc finger CCCH-type containing 13): S370 up; S372 up
- ZC3H18 (zinc finger CCCH-type containing 18): T677 up; S868 up
- ZNF638 (zinc finger protein 638): T1851 up
- ZNF740 (zinc finger protein 740): S44 up
- ZRSR2 (zinc finger CCCH-type, RNA binding motif and serine/arginine rich 2): S384 up

Proteins with sites that go down (91):
- ACLY (ATP citrate lyase): S455 down
- AFF4 (ALF transcription elongation factor 4): S814 down
- AKAP12 (A-kinase anchoring protein 12): S514 down
- ANKRD11 (ankyrin repeat domain 11): S1509 down
- ARAF (A-Raf proto-oncogene, serine/threonine kinase): S257 down
- ARHGAP11A (Rho GTPase activating protein 11A): S829 down
- ARID5B (AT-rich interaction domain 5B): S264 down
- BCKDK (branched chain keto acid dehydrogenase kinase): S31 down
- BTF3 (basic transcription factor 3): S158 down
- CBX5 (chromobox 5): S92 down
- CCDC88A (coiled-coil and HOOK domain protein 88A): S1702 down
- CEMIP2 (cell migration inducing hyaluronidase 2): S10 down
- CEP170 (centrosomal protein 170): S359 down
- CFL1 (cofilin 1): S3 down
- CFL2 (cofilin 2): S3 down
- CLASP2 (cytoplasmic linker associated protein 2): S596 down
- CRTC1 (CREB regulated transcription coactivator 1): S113 down
- CRTC3 (CREB regulated transcription coactivator 3): S370 down; S62 down
- CTTN (cortactin): T401 down
- DSP (desmoplakin): S2821 down
- DSTN (destrin, actin depolymerizing factor): S3 down
- EHMT2 (euchromatic histone lysine methyltransferase 2): S407 down
- EIF3A (eukaryotic translation initiation factor 3 subunit A): S584 down
- EIF4B (eukaryotic translation initiation factor 4B): S422 down
- EMD (emerin): S171 down
- EP400 (E1A binding protein p400): T3152 down
- EPB41 (erythrocyte membrane protein band 4.1): S684 down
- EPB41L2 (erythrocyte membrane protein band 4.1 like 2): S598 down
- ERRFI1 (ERBB receptor feedback inhibitor 1): S251 down
- FOXO3 (forkhead box O3): S253 down
- GPATCH4 (G-patch domain containing 4 (gene/pseudogene)): S130 down
- GPS1 (G protein pathway suppressor 1): S474 down
- H1-4 (H1.4 linker histone, cluster member): T18 down
- HMGA1 (high mobility group AT-hook 1): T53 down
- HMGN2 (high mobility group nucleosomal binding domain 2): S29 down
- HNRNPA2B1 (heterogeneous nuclear ribonucleoprotein A2/B1): S201 down
- HNRNPM (heterogeneous nuclear ribonucleoprotein M): S575 down
- JPT1 (Jupiter microtubule associated homolog 1): S70 down; S87 down
- LARP1 (La ribonucleoprotein 1, translational regulator): T788 down
- LASP1 (LIM and SH3 protein 1): T104 down
- LDB1 (LIM domain binding 1): S302 down
- LMO7 (LIM domain 7): S1026 down
- MACC1 (MET transcriptional regulator MACC1): S74 down
- MACF1 (microtubule actin crosslinking factor 1): S1367 down
- MAP4 (microtubule associated protein 4): S928 down
- MCM4 (minichromosome maintenance complex component 4): T110 down
- MTCL1 (microtubule crosslinking factor 1): S263 down
- MYBBP1A (MYB binding protein 1a): S1290 down
- N4BP3 (NEDD4 binding protein 3): S130 down
- NCOA5 (nuclear receptor coactivator 5): S126 down
- NOL7 (nucleolar protein 7): S133 down
- NPM1 (nucleophosmin 1): T199 down; S139 down
- NSFL1C (NSFL1 cofactor): S140 down
- NUCLEOLIN (nucleolin multifunctional protein): T76 down
- ORC6 (origin recognition complex subunit 6): T195 down
- PA2G4 (proliferation-associated 2G4): S2 down
- PAICS (phosphoribosylaminoimidazole carboxylase and phosphoribosylaminoimidazolesuccinocarboxamide synthase): S27 down
- PDHA1 (pyruvate dehydrogenase E1 subunit alpha 1): S293 down
- PKM (pyruvate kinase M1/2): S37 down
- PLEC (plectin): S42 down; S4382 down
- PRKAR2A (protein kinase cAMP-dependent type II regulatory subunit alpha): S78 down; S80 down
- PRMT2IP (PRMT2 interacting protein): S586 down
- PRRC2A (proline rich coiled-coil 2A): S1147 down
- PRRC2C (proline rich coiled-coil 2C): S1013 down
- PSIP1 (PC4 and SRSF1 interacting protein 1): T141 down
- PUM1 (pumilio RNA binding family member 1): S209 down
- PYGO2 (pygopus family PHD finger 2): S40 down
- RBMX (RNA binding motif protein X-linked): S208 down
- RERE (arginine-glutamic acid dipeptide repeats): S1266 down
- RFC1 (replication factor C subunit 1): S312 down
- RPAIN (RPA interacting protein): S7 down
- RPRD2 (regulation of nuclear pre-mRNA domain containing 2): T723 down
- RSF1 (remodeling and spacing factor 1): S392 down
- RTKN (rhotekin): S106 down
- SF3B1 (splicing factor 3b subunit 1): S194 down; T211 down
- SGO1 (shugoshin 1): S507 down
- SLC4A7 (solute carrier family 4 member 7): S242 down
- SMARCA4 (SWI/SNF related BAF chromatin remodeling complex subunit ATPase 4): S1417 down
- SPTBN1 (spectrin beta, non-erythrocytic 1): T2187 down
- SRRT (serrate, RNA effector molecule): S51 down
- STMN1 (stathmin 1): S16 down
- SUPT5H (SPT5 homolog, DSIF elongation factor subunit): S666 down
- SVIL (supervillin): S707 down
- TERF2 (telomeric repeat binding factor 2): S365 down
- TMPO (thymopoietin): S306 down
- TPD52 (tumor protein D52): S176 down
- TRA2B (transformer 2 beta homolog): S97 down
- TTYH3 (tweety family member 3): S496 down
- USP24 (ubiquitin specific peptidase 24): S1141 down
- WFS1 (wolframin ER transmembrane glycoprotein): S235 down
- ZC3H11A (zinc finger CCCH-type containing 11A): T321 down

Proteins with sites that go both ways (6):
- DSN1 (DSN1 component of MIS12 kinetochore complex): S81 up; S58 down
- EIF4G1 (eukaryotic translation initiation factor 4 gamma 1): S1187 up; S1145 down
- SRRM1 (serine and arginine repetitive matrix 1): S626 down; S560 up; S562 up; S450 up
- SRRM2 (serine/arginine repetitive matrix 2): T2599 down; T1043 up; S2702 up
- MKI67 (marker of proliferation Ki-67): S1071 down; S1207 up; S357 down
- NUMA1 (nuclear mitotic apparatus protein 1): T2055 down; S1225 up
